Gene list: BRD-K76236182_-666_MCF7_6.0_h_10.0_um
Species: Homo sapiens
Database: Harmonizome dataset LINCS L1000 CMAP Signatures of Differentially Expressed Genes for Small Molecules
Set type: small molecule perturbation
Association: gene-small molecule associations by differential expression of gene following small molecule perturbation
Measurement: gene expression by L1000 assay

Increased expression (33):
VIM NFKBIA HMOX1 TIPARP IGFBP4 SLC7A8 IER3 MFAP2 EFEMP1 MLPH SELENBP1 TSKU PDIA3 RAP1GAP SYT1 SLC5A6 SCD MAP7 TAC1 COLEC12 THBS4 SERPINA3 FASN GSDMB ADGRG1
EFHD1 IFITM1 MLLT11 AMDHD2 PBX1 CRABP2 PAN2 MGP

Decreased expression (20):
- 1060P11.3
- CCL20 (C-C motif chemokine ligand 20)
- CHMP4A (charged multivesicular body protein 4A)
- COL5A2 (collagen type V alpha 2 chain)
- CXCL13 (C-X-C motif chemokine ligand 13)
- CXCL9 (C-X-C motif chemokine ligand 9)
- DNAJB1 (DnaJ heat shock protein family (Hsp40) member B1)
- HSPA1A (heat shock protein family A (Hsp70) member 1A)
- IL18 (interleukin 18)
- LYSET (lysosomal enzyme trafficking factor)
- MAGEA3 (MAGE family member A3)
- MAGEA6 (MAGE family member A6)
- MSH6 (mutS homolog 6)
- PAEP (progestagen associated endometrial protein)
- PAK1IP1 (PAK1 interacting protein 1)
- PCDH9 (protocadherin 9)
- PLA2G15 (phospholipase A2 group XV)
- SFN (stratifin)
- SNRNP25 (small nuclear ribonucleoprotein U11/U12 subunit 25)
- YTHDF1 (YTH N6-methyladenosine RNA binding protein F1)
